# CPC009 A549 24H-BRD-K64314806-10.0

Organism: Homo sapiens
Source: Enrichr library LINCS L1000 Chem Pert
Set type: genes differentially expressed after treatment with a drug or compound
Resource: https://clue.io/

Up-regulated or higher (42):
ACSF2, AGL, ALDH1A3, ARF6, ARHGAP19, BNIP3, CADM4, CETN3, CLCNKB, CRHR2, EHBP1, ENTPD7, EPHA3, FBLN2, GNL3L, GOSR1, GPC1, HCN2, HINT1, HMOX1, HNF4A, HOXA10, IKZF1, ITIH3, KBTBD11,
KIAA0087, KIF14, LMF2, NRG1, NRIP3, NUDT7, OR10J1, PLXNB2, PRDM2, TAF7L, ULK2, VCL, VIPAS39, ZWILCH, ZWINT, ZXDB, ZXDC

Down-regulated or lower (118):
ABCA1, ABCG1, ACTG1, ADAM28, ADAM5, AGK, AGRN, AKR1C1, ALOXE3, AMD1, ANK2, AP1S2, APOE, ARPC2, ARSL, ATG9A, ATP2C1, ATP9B, B4GALT1, B4GALT7, BHMT2, BMP10, BTRC, BZW1, CALCB,
CAPN10, CASP3, CCDC91, CCHCR1, CCL5, CCNL1, CD24, CD47, CDHR1, CDK7, CERS4, CHRNG, CLDN15, COPS8, COPZ2, CORO1A, CPN2, CSTF1, CYP2R1, CYP51A1, CYSLTR2, DBP, DEGS1, DNMT1, DPT,
DPYD, DUSP4, DUSP7, DYNLL1, E2F2, EGR4, EHMT1, ENOPH1, EPOR, FAM184A, FEZ2, FRZB, FST, GABBR2, GALNT3, GAS1, GATA3, GYG2, GYPA, HLF, HLTF, HMBS, HMGCS1, HS2ST1, IGFBP1,
IL1B, IL1R1, INPP1, IVD, KHDC4, LAMA3, LIN7A, LSR, MAMLD1, MFSD12, MICALL1, MIF, MISP, MMP1, NPAS2, NPBWR2, NPRL2, NRCAM, NUP188, PLA2G4A, PLEKHJ1, PPIG, PRB1, PSME2, PSME3IP1,
PTP4A2, RAB3GAP1, RARB, RASGRF1, RBM15B, RPL18, RXYLT1, SATB1, SFRP1, TAF6, TATDN2, TIMM10B, TMEM109, TMEM258, TPD52L2, VAT1, VPS28, ZNF586
